Gene set: Anthothecol
Species: Homo sapiens
Database: Enrichr library LINCS L1000 Chem Pert Consensus Sigs
Set type: genes differentially expressed after treatment with a drug or compound
Resource: https://maayanlab.cloud/sigcom-lincs/#/Download

Up-regulated or higher (246):
A1CF, ABCC3, ABHD3, ABHD4, ACKR3, ACOT7, ADGRG2, ADM, AEBP1, AHCYL2, AHNAK2, AIM2, AKR1B10, AKR1C1, AKR1C2, AKR1C3, ALDH3A1, ALDH5A1, ANXA1, AOPEP, APOB, APOC3, AQP3, ASAP2, ASPN,
ASS1, ATF3, ATP6V1G1, AZGP1, BAG3, BEX1, BEX3, BLVRB, BMP2, C1R, C1S, CACYBP, CAV1, CCNL1, CD36, CD69, CDC42SE1, CDO1, CH25H, CHAC1, CLEC3B, CLTB, CLU, COL11A1, COL6A2,
COXFA4L2, CRABP1, CRISP3, CSRP1, CSRP2, CTH, CTSE, CXCL14, CYCS, CYP1B1, CYP3A4, DDIT3, DDIT4, DNAJA1, DNAJB1, DNAJB4, DNAJB6, DSG3, DUSP1, ECM1, ECM2, EGR1, ELP1, EPB41L3, EPYC,
ERAP1, FABP1, FBLN1, FGFR3, FKBP11, FOS, FOSB, FOSL1, FRZB, FXYD3, FYB1, FZD7, GADD45B, GCH1, GEM, GLUD1, GPER1, GPX2, GPX3, HEBP1, HEPH, HLA-DQA1, HMOX1, HPGD, HSD17B2,
HSPA1A, HSPA6, HSPB1, HSPB8, HSPD1, HSPE1, HSPH1, HTATIP2, ID1, IER2, IFRD1, IFRD2, IGFBP6, IKZF1, IL1RN, IL7R, INHBE, ISG20, ITGAM, ITGB4, JCHAIN, JMJD6, JUN, JUNB, KLF11,
KLF2, KLF4, KRT13, KRT14, KRT15, KRT16, KRT6A, KRT6B, KYNU, LOX, LY96, LYPD3, LYRM1, MAF, MAFB, MAOA, MAPK6, MCUR1, MDFIC, MECOM, MIA, MLLT11, MMP11, MMP13, MORC4,
MSX1, MT1M, MTTP, MUC5B, NDFIP1, NELL2, NID1, NMRK1, NQO1, NQO2, NR4A1, NRCAM, NUPR1, ODAM, OSER1, P4HA2, PCOLCE2, PHLDA1, PI3, PIM1, PIP5K1B, PIR, PKP1, PLA2G2A, PLAC8,
PLVAP, PMP22, POPDC3, PPIF, PPP1R15A, PPP1R3C, PRKACB, PSCA, PSMA7, PSMC5, PTGER4, PTX3, RBP4, RET, RGS2, RGS20, ROBO1, S100A10, S100A8, S100A9, SCD, SCG2, SELENBP1, SEMA3C, SERPINA3,
SERPINF1, SERPINH1, SFN, SH3BGRL3, SHOX2, SLC20A1, SLC2A1, SLC39A14, SLC3A2, SLC6A8, SLC7A7, SLC7A8, SLCO2B1, SNAI2, SNX10, SOD1, SPINK1, SPR, SPRR3, SULT1A1, TAC1, TBC1D31, TCN1, TDO2, TENT5A,
TF, TGFBI, THBD, THBS4, TIMP3, TMBIM1, TMEM255A, TPD52, TPD52L1, TRIM36, TSC22D3, TSPAN8, TUT7, TWIST1, UAP1, UCHL1, UGDH, UPP1, VEGFA, ZC3HAV1, ZIC1

Down-regulated or lower (248):
ADGRG6 AGRN AKAP12 ALCAM ANKRD27 ANO1 APMAP AREG ARHGDIB ARHGEF7 ARID1A ARMCX2 ASCL1 ASRGL1 ATP13A3 AXIN1 B4GALT5 BAZ2B BIK BTBD3 CASK CCL20 CCNA2 CCND2 CCNF
CCNG2 CCP110 CD22 CD9 CDC50A CDH2 CDKN1B CHIT1 CHSY1 CILP CMTM6 COG2 COL1A2 COL3A1 CORO1A CPD CREBZF CTBP2 CTNNB1 CYFIP2 DALRD3 DBN1 DCBLD2 DMXL2 DNAAF2
DNALI1 DPP8 DRAM1 DSG2 E2F5 EFHC1 EFR3A EHD1 EHF EIF5A ENC1 ERBB3 EREG ESR1 EXOSC4 F2R FAM107A FAM3C FAT1 FBN2 FBXL2 FBXO34 FEZ1 FJX1 FKBP14
FLRT3 FOXF1 FOXK2 FTO FUCA1 FXYD2 FYN GAS7 GATM GDE1 GPR37 GPSM2 GRB14 GREB1 HERC1 HIPK3 HLA-DMB HLA-DQB1 HMGB3 HOXB6 HOXC4 HS2ST1 HSD11B1 ICAM1 IFITM1
IFITM3 IFT57 IGFBP2 IGFBP3 IL6ST ISG15 ITGB3 KANK1 KCTD12 KDM5B KIF14 KIF1B KLHL23 KLHL9 KLK7 KRT7 LARGE1 LASP1 LDHB LGALS1 LPXN LRIG1 LUM MAGEA3 MAGEA6
MALT1 MAN1A2 MAP3K1 MAP3K4 MCAM MED28 MFN1 MGLL MGP MLXIP MME MMP7 MRTFB MYB MYCBP2 MYH10 MYO1D NAV2 NNMT NNT NOTCH2 NOTCH2NLA NPM3 NPR1 NPTX1
NR2F1 NR2F2 NTM NXN NYNRIN OLIG2 PCCA PCGF2 PCP4 PDCD4 PDP1 PDZRN3 PEG10 PEG3 PJA2 PKD2 PKP4 PLAT PLSCR4 PNMA8A POLR1C POSTN PPARD PROM1 PRPF4
PRSS21 PTGIS PTPN12 PTPN3 PTPRE QKI RAB11FIP1 RAB20 RAB25 RAP1GAP2 RARRES1 RASSF2 REPIN1 RERE RNF41 RPS5 RRS1 SCAMP1 SCARB2 SCGB1A1 SCNN1A SEC23A SELENOT SFTPB SHOC2
SLC12A2 SLC24A3 SLC25A12 SLC34A2 SLC39A6 SORL1 SOX4 SPARC SPTSSA SRP54 SS18 STAT3 STK32B SULF1 TACSTD2 TCF4 TECPR2 TFPI2 TGFBR2 THBS1 TIMM9 TIMP1 TKTL1 TMC5 TMEM231
TMPRSS3 TNS1 TNS3 TP53BP1 TPPP3 TRIM44 TRPS1 TSC22D1 TSPAN5 TSPYL4 UBE2E1 UBE2S UBR5 UNC13B VTCN1 WASF1 WFDC2 WLS ZBED5 ZBTB18 ZMAT3 ZNF22 ZNF451
